Organism: Homo sapiens
Source: Harmonizome dataset LINCS L1000 CMAP Signatures of Differentially Expressed Genes for Small Molecules
Set type: small molecule perturbation
Association: gene-small molecule associations by differential expression of gene following small molecule perturbation
Measurement: gene expression by L1000 assay

Increased expression (94):
1060P11.3, ABHD4, ADIPOQ, ADM, AKR1B1, ALDH1A1, AQP3, ASNS, ATF3, ATP1B1, BAG3, BIRC2, BTG3, CD24, CDKN1C, CLC, CLDN10, CSNK1A1, CTH, CTSH, CXCL13, CXCL14, CXCL8, DDIT3, DDIT4,
DNAJB1, DNAJB2, DNAJB9, DUSP1, DUSP2, EGF, EGFR, EGR1, EHF, EIF5, ENC1, EPRS1, ERBB3, FMO1, FOSL1, GABARAPL1, GADD45A, GADD45B, GATA3, GCLM, GDF15, GULP1, HBEGF, HERPUD1, HLA-DQA1,
HMOX1, HSPA1A, HSPA6, HSPA9, HSPD1, HSPH1, IFRD1, IGKV4-1, ITFG1, JCHAIN, JUN, KRT15, LCN2, LSG1, LTF, MBNL2, ME1, MMP14, MUC4, NFE2L2, OSER1, PCK2, PDZK1IP1, PIR, PMAIP1,
PPP1R15A, PSAP, PSMD14, S100P, SAT1, SEL1L3, SIK1, SLC1A4, SLC3A2, SLC7A11, SLC7A5, SQSTM1, THBS1, TRIB3, TSC22D3, UCHL1, WARS1, XBP1, ZBTB38

Decreased expression (43):
- FST (follistatin)
- POLD4 (DNA polymerase delta 4, accessory subunit)
- CA12 (carbonic anhydrase 12)
- CSRP2 (cysteine and glycine rich protein 2)
- IL1RN (interleukin 1 receptor antagonist)
- CD44 (CD44 molecule (IN blood group))
- CRIP2 (cysteine rich protein 2)
- CCDC85B (coiled-coil domain containing 85B)
- ACTA2 (actin alpha 2, smooth muscle)
- RERE (arginine-glutamic acid dipeptide repeats)
- GPM6A (glycoprotein M6A)
- LMO3 (LIM domain only 3)
- FRY (FRY microtubule binding protein)
- ELOVL6 (ELOVL fatty acid elongase 6)
- TMT1A (thiol methyltransferase 1A)
- PCOLCE2 (procollagen C-endopeptidase enhancer 2)
- SPRY1 (sprouty RTK signaling antagonist 1)
- NR2F6 (nuclear receptor subfamily 2 group F member 6)
- IFI6 (interferon alpha inducible protein 6)
- DDAH1 (dimethylarginine dimethylaminohydrolase 1)
- TIMM17B (translocase of inner mitochondrial membrane 17B)
- BCHE (butyrylcholinesterase)
- WWTR1 (WW domain containing transcription regulator 1)
- PDLIM3 (PDZ and LIM domain 3)
- PPP1R3C (protein phosphatase 1 regulatory subunit 3C)
- SOBP (sine oculis binding protein homolog)
- PLN (phospholamban)
- ACTG2 (actin gamma 2, smooth muscle)
- TNS1 (tensin 1)
- DUSP6 (dual specificity phosphatase 6)
- B3GNT1
- HOXA5 (homeobox A5)
- IPO13 (importin 13)
- SYNM (synemin)
- SORL1 (sortilin related receptor 1)
- CCNF (cyclin F)
- APOLD1 (apolipoprotein L domain containing 1)
- SCAND1 (SCAN domain containing 1)
- SOX2 (SRY-box transcription factor 2)
- INPP4B (inositol polyphosphate-4-phosphatase type II B)
- HPGD (15-hydroxyprostaglandin dehydrogenase)
- ACAT2 (acetyl-CoA acetyltransferase 2)
- PSRC1 (proline and serine rich coiled-coil 1)

Set: BRD-K88510285_B675700.cdx_A673_6.0_h_0.04_um
